Organism: Homo sapiens
Source: Harmonizome dataset Tahoe Therapeutics Tahoe 100M Perturbation Atlas
Set type: drug perturbation
Association: gene-drug perturbation associations by differential expression of gene following drug perturbation
Measurement: gene expression by RNA-seq

Increased expression (100):
- COL6A3 (collagen type VI alpha 3 chain)
- NRXN3 (neurexin 3)
- COL5A1 (collagen type V alpha 1 chain)
- NAMPT (nicotinamide phosphoribosyltransferase)
- MYH9 (myosin heavy chain 9)
- SMAD3 (SMAD family member 3)
- SOD2 (superoxide dismutase 2)
- EXT1 (exostosin glycosyltransferase 1)
- AHNAK (AHNAK nucleoprotein)
- NCOR2 (nuclear receptor corepressor 2)
- ERRFI1 (ERBB receptor feedback inhibitor 1)
- GSE1 (Gse1 coiled-coil protein)
- ZC3HAV1 (zinc finger CCCH-type containing, antiviral 1)
- PLOD2 (procollagen-lysine,2-oxoglutarate 5-dioxygenase 2)
- FAM20C (FAM20C golgi associated secretory pathway kinase)
- TRIO (trio Rho guanine nucleotide exchange factor)
- MACF1 (microtubule actin crosslinking factor 1)
- GLIS3 (GLIS family zinc finger 3)
- ELL2 (elongation factor for RNA polymerase II 2)
- KCNMA1 (potassium calcium-activated channel subfamily M alpha 1)
- KYNU (kynureninase)
- ITPR1 (inositol 1,4,5-trisphosphate receptor type 1)
- SHB (SH2 domain containing adaptor protein B)
- ETS1 (ETS proto-oncogene 1, transcription factor)
- ANO6 (anoctamin 6)
- HDLBP (high density lipoprotein binding protein)
- VPS13B (vacuolar protein sorting 13 homolog B)
- HOOK2 (hook microtubule tethering protein 2)
- FN1 (fibronectin 1)
- EXOC4 (exocyst complex component 4)
- SLC4A7 (solute carrier family 4 member 7)
- NABP1 (nucleic acid binding protein 1)
- ZNF292 (zinc finger protein 292)
- HUWE1 (HECT, UBA and WWE domain containing E3 ubiquitin protein ligase 1)
- STC1 (stanniocalcin 1)
- HIVEP2 (HIVEP zinc finger 2)
- LOXL2 (lysyl oxidase like 2)
- UBE2H (ubiquitin conjugating enzyme E2 H)
- ITGA2 (integrin subunit alpha 2)
- RNF213 (ring finger protein 213)
- ARRDC3 (arrestin domain containing 3)
- HYCC1 (hyccin PI4KA lipid kinase complex subunit 1)
- LAMC1 (laminin subunit gamma 1)
- NIBAN2 (niban apoptosis regulator 2)
- HIF1A (hypoxia inducible factor 1 subunit alpha)
- JAG1 (jagged canonical Notch ligand 1)
- ZFAND3 (zinc finger AN1-type containing 3)
- PRKCA (protein kinase C alpha)
- EPAS1 (endothelial PAS domain protein 1)
- MAP4 (microtubule associated protein 4)
- PRELID2 (PRELI domain containing 2)
- FBXL7 (F-box and leucine rich repeat protein 7)
- CTNNA1 (catenin alpha 1)
- AP3B1 (adaptor related protein complex 3 subunit beta 1)
- IRAK2 (interleukin 1 receptor associated kinase 2)
- PDLIM5 (PDZ and LIM domain 5)
- TLN1 (talin 1)
- ATP13A3 (ATPase 13A3)
- DST (dystonin)
- GRB10 (growth factor receptor bound protein 10)
- ABLIM3 (actin binding LIM protein family member 3)
- FRMD6 (FERM domain containing 6)
- AHR (aryl hydrocarbon receptor)
- WNT5A (Wnt family member 5A)
- AUTS2 (activator of transcription and developmental regulator AUTS2)
- RIGI (RNA sensor RIG-I)
- ARHGAP35 (Rho GTPase activating protein 35)
- COL6A2 (collagen type VI alpha 2 chain)
- AOPEP (aminopeptidase O (putative))
- KDM6A (lysine demethylase 6A)
- CRIM1 (cysteine rich transmembrane BMP regulator 1)
- NAV2 (neuron navigator 2)
- IL6ST (interleukin 6 cytokine family signal transducer)
- TNS3 (tensin 3)
- SPTBN1 (spectrin beta, non-erythrocytic 1)
- PALM2AKAP2 (PALM2 and AKAP2 fusion)
- LUC7L2 (LUC7 like 2, pre-mRNA splicing factor)
- PLEC (plectin)
- COL4A2 (collagen type IV alpha 2 chain)
- KIAA0319L (KIAA0319 like)
- HIVEP3 (HIVEP zinc finger 3)
- PIK3R1 (phosphoinositide-3-kinase regulatory subunit 1)
- GOLGB1 (golgin B1)
- NHS (NHS actin remodeling regulator)
- FAT1 (FAT atypical cadherin 1)
- FAM219A (family with sequence similarity 219 member A)
- SUCO (SUN domain containing ossification factor)
- BACE2 (beta-secretase 2)
- SMOX (spermine oxidase)
- PRKN (parkin RBR E3 ubiquitin protein ligase)
- MBD5 (methyl-CpG binding domain protein 5)
- ZBTB38 (zinc finger and BTB domain containing 38)
- STK17A (serine/threonine kinase 17a)
- TEAD1 (TEA domain transcription factor 1)
- BCAR3 (BCAR3 adaptor protein, NSP family member)
- PPP4R3B (protein phosphatase 4 regulatory subunit 3B)
- ITFG1 (integrin alpha FG-GAP repeat containing 1)
- RUNX1 (RUNX family transcription factor 1)
- BTBD9 (BTB domain containing 9)
- RASA3 (RAS p21 protein activator 3)

Decreased expression (100):
TMSB10, MT2A, VIM, GAPDH, FTL, HLA-B, TGFBI, B2M, IGFBP3, TIMP3, PTMA, TPT1, TMEM158, RPS6, PKM, NDRG1, RPL35A, SPARC, ERO1A, ACTG1, SERPINE1, POTEF, RPS8, RPL34, HSP90B1,
RPS3, RPL23, ENO1, EIF1, PGK1, RPL11, TPM4, HLA-A, PDIA3, RTN4, RPL31, RPLP1, SERPINE2, RPS19, RPS27A, KTN1, DSTN, RPS12, ENO2, RPL9, DDX17, RPL37A, S100A9, S100A10, S100A6,
RPS14, SEPTIN7, LRRFIP1, GLG1, EGFR, AKAP12, KDM5B, PDE4D, PPIB, HILPDA, CALR, COL6A1, PDIA6, TPM2, RPS23, TBCA, MTDH, RPS13, RPS17, ARID4B, ATF4, RPL37, GNAS, PUM2, GBE1,
RPS25, SEC24D, ADM, RPS27, IL6, CXCL8, F3, LMNA, CANX, CCDC88A, RPS16, HSP90AA1, VDAC1, ARPC2, RPL12, PABPC1, RPS11, RNF145, TOMM7, CALM2, TAF15, ANKHD1, KMT2C, LGALS1, STC2

Gene list: S-Adenosyl-L-methionine (disulfate tosylate)_SW 1088
S-Adenosyl-L-methionine (disulfate tosylate) perturbation in SW 1088 cell line (Tahoe Therapeutics)
